# CRCGN010_HEPG2_24H:L08

Organism: Homo sapiens
Source: Harmonizome dataset Carcinogenome Chemical Perturbation Carcinogenicity Signatures
Set type: small molecule perturbation
Association: gene-small molecule perturbation associations by differential expression of gene following small molecule perturbation
Measurement: gene expression by L1000 assay

phthalamide 20.1 um perturbation at 24 h in HEPG2 (Carcinogenome)

Increased expression (17):
- MYLK (myosin light chain kinase)
- GPER1 (G protein-coupled estrogen receptor 1)
- PMM2 (phosphomannomutase 2)
- HLA-DMA (major histocompatibility complex, class II, DM alpha)
- NOSIP (nitric oxide synthase interacting protein)
- BPHL (biphenyl hydrolase like)
- DIPK1A (divergent protein kinase domain 1A)
- MAP7 (microtubule associated protein 7)
- CD40 (CD40 molecule)
- HSPA1A (heat shock protein family A (Hsp70) member 1A)
- STXBP2 (syntaxin binding protein 2)
- BAD (BCL2 associated agonist of cell death)
- IKBKE (inhibitor of nuclear factor kappa B kinase subunit epsilon)
- HPRT1 (hypoxanthine phosphoribosyltransferase 1)
- DCTPP1 (dCTP pyrophosphatase 1)
- RAB31 (RAB31, member RAS oncogene family)
- FCHO1 (FCH and mu domain containing endocytic adaptor 1)

Decreased expression (23):
- OXA1L (OXA1L mitochondrial inner membrane insertase)
- LDHD (lactate dehydrogenase D)
- CDC20 (cell division cycle 20)
- CASP7 (caspase 7)
- DHRS7 (dehydrogenase/reductase 7)
- VDAC1 (voltage dependent anion channel 1)
- SLC7A5 (solute carrier family 7 member 5)
- GDF15 (growth differentiation factor 15)
- ABL1 (ABL proto-oncogene 1, non-receptor tyrosine kinase)
- TXNRD1 (thioredoxin reductase 1)
- FBXL12 (F-box and leucine rich repeat protein 12)
- GNAS (GNAS complex locus)
- PPP2R5E (protein phosphatase 2 regulatory subunit B'epsilon)
- TLR4 (toll like receptor 4)
- CRELD2 (CRELD disulfide isomerase 2)
- GET1 (guided entry of tail-anchored proteins factor 1)
- PKIG (cAMP-dependent protein kinase inhibitor gamma)
- PCK2 (phosphoenolpyruvate carboxykinase 2, mitochondrial)
- DDX3Y (DEAD-box helicase 3 Y-linked)
- PRPF4 (pre-mRNA splicing tri-snRNP complex factor PRPF4)
- RBM15B (RNA binding motif protein 15B)
- SSBP2 (single stranded DNA binding protein 2)
- NGRN (neugrin, neurite outgrowth associated)
